Organism: Homo sapiens
Source: Harmonizome dataset GEO Signatures of Differentially Expressed Genes for Viral Infections
Set type: virus perturbation
Association: gene-virus associations by differential expression of gene following viral infection
Measurement: gene expression by microarray

Increased expression (300):
TEX12, USP47, ZFP42, FAM169A, ANKRD55, ACCSL, AMY2B, CD99L2, ATF2, PPP1R17, MCF2L, IZUMO3, GPHB5, GJD2, MERTK, GPR20, BCAT1, KIAA0825, TEX14, RAB13, ADAM10, LIPK, CNTLN, GKAP1, APOBEC3B,
PROKR1, TMC7, CHMP4C, GTF2F2, IFNE, OTOP1, SS18, STK32B, IFNB1, GNGT1, MOSMO, MAGOH, GREB1, TESMIN, TDO2, COL6A6, SVOPL, CCDC39, ADORA1, STRN, KLHL15, PRUNE2, AGPAT2, OBP2B, NR0B1,
GJB4, GRIA4, HTATSF1, IL7, TMEM202, IPPK, ZNF251, CLINT1, GPR3, TSEN15, ATP6V1H, ANXA13, ACSS3, DNAI2, TMEM229A, TIMP4, DOCK5, OVGP1, A4GNT, FOXD3, HACD2, TMEM169, HSD11B2, MDH1, DGKD,
ASB11, KBTBD12, STT3B, ZNF705A, SS18L2, TMEM163, ASPDH, HSD3B1, PHKA2, SAXO1, NPTX1, RACK1, GRAMD1B, IFI16, CCDC175, TMEM127, SLC25A46, SPOPL, GJA3, SLC16A7, CBFA2T2, EFHC2, UBE2QL1, ATP5PD, MARK3,
PLB1, KIF13B, INSIG2, BAHD1, C11orf87, ZNF658, CECR2, HAVCR2, ATF6, ATL3, BAIAP2, VWA8, ABCC8, DDX10, LRRC39, RAB2A, TAF4B, BEND6, DPEP2, HOXC8, ABCD3, LZTR1, CLCN1, ADAM32, PRR15L,
AFTPH, PCDH10, TPSG1, DSG2, PCGF5, DYNC1H1, AKAP13, ZDHHC15, RNF38, FGF20, NAALADL2, SRD5A1, LNPEP, HMGA1, BGLAP, RTF1, PRR11, SUZ12, ZNF606, GALNTL6, IL25, MAP3K6, FSD2, GLDC, SLC31A1,
RAP1GAP, MLLT3, CEBPZ, IFIH1, F2R, FRMD4A, CTNNA3, OR9Q2, CHRNA3, POLA1, MTUS2, SBDS, IMPG1, FGA, NEDD4L, OSBPL10, KALRN, PPEF1, FBXO40, LRRIQ1, RASGEF1C, STRADA, HSF5, COLEC11, CORO2A,
MPHOSPH8, GLUL, MYBPH, NPC1L1, RPS6KL1, GCNT2, CYP1B1, OR4S2, OGFRL1, ABCG2, UPP2, USP15, SLC44A4, TAFA2, PAPOLB, ZNF546, FEZF1, ARID2, PKD1L1, SNX10, SYNPO2L, TENM1, RPS12, PEX11A, MACO1,
APOO, KRT78, FBXL5, DDX43, PHTF1, POU3F2, LOC285423, LPL, TRMT5, KCNJ11, SANBR, TNK1, P2RY4, VIP, PARP9, CBLN4, GPR132, ACVR1C, RP9, RXFP2, ABCG5, CTSV, FAM107A, DTNA, SAA2-SAA4,
GRIA3, LYSMD4, IKBKG, RPGRIP1, BORA, GET4, AFDN, SLC24A4, STAM2, KIRREL2, SUV39H2, GTF2A1, CRISPLD1, UTP20, AIMP1, WDR75, ABCC12, SACK1G, SAMD3, RAB27A, DPY19L2, OR9I1, VSIG4, FGF22, CPT2,
MED13L, NBN, MYH4, CCDC141, PDXK, RGS5, ADIPOR2, RTTN, CCDC85A, C1orf116, AP4E1, SACK1C, CCDC116, CAPN7, DLX2, UNC13A, PLPP4, COL24A1, CLEC12A, POLR3H, NMU, DOC2B, CEP350, TAL2, CA10,
PIGA, CHD9, MAPK1, ANKS4B, DHX57, EPCIP, DLD, IL40, FRA10AC1, ERAP1, CA5B, TRAPPC8, SLAIN2, SPG21, OPCML, BORCS7, CLMB, PLCD4, CDKN2D, PKD1L3, ROBO3, CCDC18, TLE1, SCRN1, GPR34

Decreased expression (300):
CALB1, STX16, GRID2, TREH, FZD8, RING1, AMOTL2, NCALD, HAPLN2, HSD17B1, AMDHD1, ZIC3, FBXO46, OR4M1, PACC1, WFIKKN2, DLG2, IDO2, MAGIX, TMEM63C, TH, TIAL1, NTRK3, SQOR, GPR82,
ACTRT1, MAGED1, NALCN, SPG11, SLC16A14, H2BC17, GSN, MRPL49, GLRA1, SEPTIN12, AMPH, KCTD7, CCR3, PDE11A, RXFP1, ABCC2, KLHL13, TPST1, LRRC28, MYO6, MYPOP, RASSF8, CYP2C8, HMGB4, RBBP5,
SLC25A21, OR7D4, GMEB2, DHRS1, PSMB11, COIL, CRB1, PCDHB12, SLC17A4, LHX9, FTO, CHRNB3, ACTL9, FKBP6, OR2A25, PCNX2, GZMH, STK4, THSD7B, OR4N5, SPTLC1, SKAP2, KHDRBS2, SEPTIN4, CHST2,
SNX9, TSLIG2, GRM6, HIP1, TAF7L, DOCK10, MSN, ATP6V1G2, DYNLT5, GNAT1, OPN1SW, LENG8, CSMD3, RET, RASGRP4, BTBD16, MYT1L, OR8G5, WASF3, SERTAD2, NKX3-2, CACNA1B, TRIM31, SIPA1L2, HNRNPUL1,
CHRNB2, KRT23, FER1L5, DNAJC27, OR5J2, PCDH19, OXTR, RFX2, HDAC9, FIS1, C14orf39, TRMO, SPICE1, SLC6A18, OLFML3, CYP26A1, NRK, RDH5, CZIB, LRRC52, MED28, MEP1B, TSSK2, CDH23, STAU1,
RIC8B, CALCR, NR3C2, TMPRSS13, OR52E8, EPB41L4A, ROBO1, CST6, CRB2, BCO2, HAND1, PCDHGA7, DSCAM, PMCH, CDC25B, LARP6, SNX33, PAG1, VSTM5, TBXT, FUT9, ARHGEF6, VWA2, TRPM5, C12orf71,
DHX15, DPY19L3, VSNL1, TYW1, PANK1, DCP1B, RGL1, OR13C3, ACSBG2, VEGFD, TFB1M, AGPAT5, VGLL3, CELF5, TET3, FGF6, CABS1, WDR59, FAM174C, EPO, RAX, TRPS1, CSRNP3, PTPN14, WNT5B,
RSPO4, SLA2, LAMA4, SFMBT2, AK3, VWA5B1, FREM1, PPP2R1B, OR51T1, RASAL1, CD4, MYH10, PLCXD3, MS4A3, SELENOM, REN, TTLL9, GDF2, FUNDC2, CDC23, CNRIP1, SLC2A9, CDH4, RTN1, TLR5,
SAP18, KCTD5, MYOZ3, RSPO2, ESPNL, NCAM2, SRR, PHLPP1, TMEM215, BPIFB2, CFAP107, ALDOB, PBX1, PLSCR4, TMPRSS11F, ADAMTS20, CYP2U1, TBC1D9B, GJA5, OR52E4, ARL14, BMP15, TAS2R31, STAR, TAF10,
MRPS9, PSMB10, PIANP, SYT7, LEFTY1, SCNN1B, ZFYVE19, GTF3C2, JOSD2, NKAIN4, NAXE, GSDMA, SLCO1B3, COL5A1, HUS1, DSC3, SSU72, EXOC6, ITPR1, ZNF384, TMCO2, SCUBE1, NKIRAS1, PCBD1, RAG2,
GREB1L, DYRK1A, MRPL11, HECTD1, MSX2, PDE4A, DCDC2, DRG1, PAX1, ANAPC13, WEE2, WIPF2, BAHCC1, DTD1, RAB39A, P3H4, PCSK5, ZIC5, ZNF76, RALB, ARHGAP36, NR0B2, ERVFRD-1, CLN3, ARPP21,
SERPINI2, POLR3B, CRYBB1, ATP2B3, HBEGF, KIR3DL3, PRKACA, TSSK4, OR2AP1, TRIM8, PAN2, PLAT, PNMA1, PCLO, SLC32A1, LONP2, TDRD1, TTC9C, PTPN4, KCNS2, C1QL3, PTPRH, PPP1R1C, NETO1, G2E3

Set: A-Vietnam-1203_CIP048_RG4-2004(H5N1)PB2-627E_1day-MOI-10^4_None_GSE43301
Study: GSE43301
Link: http://www.ncbi.nlm.nih.gov/geo/query/acc.cgi?acc=GSE43301
